Organism: Homo sapiens
Source: Enrichr library LINCS L1000 Chem Pert Consensus Sigs
Set type: genes differentially expressed after treatment with a drug or compound
Resource: https://maayanlab.cloud/sigcom-lincs/#/Download

Up-regulated or higher (246):
CXCL13, LECT2, JCHAIN, KCNS3, MSRB2, PDGFC, KIF5B, ENPP1, SLCO4A1, HAMP, STAG2, ELK3, IER5, PCNA, TMEM176A, SLC24A3, RBP1, HACD1, GEM, RAP2C, RAP1A, CD9, FGL1, RFTN1, SLC19A2,
IDO1, CSF2RB, CKB, HPGD, DUSP5, VCAM1, DLC1, RBPMS, ASPN, ATP8A1, SAMSN1, IDI1, LAMP5, CIAPIN1, HOPX, MLPH, ISOC1, ENO3, GZMK, SDS, MMP7, EIF4E2, S100P, ARG2, MTA1,
MARCO, ANO3, PDLIM3, TBCB, BCHE, ACTA1, LIMS2, ECM1, HSD17B2, SERPINF1, RAMP1, MAF, CD52, CLDN10, MBP, WDR45, GMPR, PDZRN3, PITPNC1, COL6A3, ZMYM2, CCL20, PLN, BLNK, CRHBP,
CASQ2, ACAT2, APOC1, PSMA2, MFHAS1, ELOVL6, RNF19B, WFS1, NOAZFP, TGIF1, NCK1, CCDC59, MAGEA3, ANXA4, DNAJC12, ADGRF5, DYNLT1, IGFBP1, ITM2A, PLBD1, HMGB2, SIRT1, SOCS1, GSTO1, KDM5D,
TRAF5, CADPS2, LCK, APMAP, TMEM158, MNAT1, SUB1, KLHL41, QPRT, EPB41L4B, PLA1A, PRSS8, LDB2, GNA14, TBC1D16, GYG1, CAPN6, MN1, MGP, JMJD6, TBL1X, SFTPB, PIP4K2A, TDO2, MFAP3L,
MMUT, TSPYL5, ISLR, CD8A, SRPX, POU2AF1, NIT2, CDK17, COXFA4, TMEM176B, FBXL7, ESR1, C7, STUB1, LYZ, BTBD3, CCL4, NUP54, TESC, CHIC2, PDE4A, MB, PLIN2, TIMM9, GSPT2,
PRPS2, ETS2, RAB9A, PTP4A2, POLR2I, DCLK1, KLRK1, CD38, EIF1B, GUCY1A1, STK26, CELF2, CHRDL1, RUVBL1, RPS27L, PTGDS, MARCKSL1, CXCL9, NR2F1, QPCT, KMO, PRKCZ, SEMA4C, POLR1D, PTGIS,
MFAP4, RNF130, FGG, STX8, CTPS1, CCL19, INPP5A, PDE10A, GNAS, SLC2A1, PRUNE2, ICAM2, FCGR3B, GPR137B, GGA1, EPS15, ACP5, TNS1, LUM, SERPINA1, COPS7A, BANP, LGMN, ODC1, ACTC1,
SMTN, WTAP, PCP4, CD163, NANOG, TGFB1I1, PRKCB, MOXD1, DES, MGLL, RAB40B, RGS5, SIAH2, CPB1, PRKACB, ADGRE5, DLK1, DPM3, PHLDA2, CXCL12, SKP2, HSPB8, NUP58, MTERF3, MUC5B,
NPY1R, GCH1, CD69, MLF1, DAAM1, SERTAD3, SMS, EGR2, UBQLN2, S100A8, MATN2, SNX7, PLS3, C1QB, GPNMB, MCOLN1, TMEM97, NRN1, SMAD7, FILIP1L, CDC20

Down-regulated or lower (247):
ZNF721, TRAK1, ACTB, GPX3, CPPED1, UBE2E3, PAK1, MALL, RGCC, KRT20, ZNF44, ERAP1, PBX3, AGPS, SCN3A, FCGBP, KLF5, BASP1, NMB, KRT17, UBE2H, PMP2, PCK1, IFT57, NBPF10,
MRPS16, TRIM29, ALG8, SH3YL1, CASP2, C1QL1, APLP2, CDK6, ME2, DCBLD2, FSCN1, CAPN2, AKR1B1, KCNN4, SERPINB5, EML4, SRSF1, SPARCL1, GANAB, SPTBN1, NRP1, CANX, EIF5, ROGDI, EIF5A,
GTF2I, PSAP, NREP, ACSL3, BSG, RBBP4, ID3, CXADR, ITGA6, NRCAM, EREG, SYBU, ALCAM, SSR3, COL5A1, POLR2J2, LRP4, DGAT1, CA2, HP1BP3, PEA15, ADAM10, SLC16A1, PHACTR4, ATAD2,
CAV2, CAST, ZNF586, ZNF331, TKTL1, ZNF652, PCSK5, SCG2, ANXA1, CNN3, HIP1, ACP1, COPA, GNA13, DPP4, PRSS21, CD59, ASPH, COG7, GAP43, GOLT1B, PUF60, LMAN1, TGFBR2, GPATCH8,
EXOC5, ASAP1, EIF2S3, KRT7, E2F2, PTBP3, SPOCK1, USP34, TF, AZU1, LGALS2, CLU, LRRN3, PKIA, CHI3L1, ANKFY1, FBN1, EPHB2, SLC4A4, MRC2, CFD, GTF2F1, DLD, KRT15, GRK2,
TMEM259, PIP4K2B, FTO, MED1, TMOD3, GOLM1, P4HB, KLHDC8A, MYO1B, RNASE2, MYOF, GALNT10, UCHL1, MNDA, ETV1, CLDN8, IL18, NCK2, KCTD12, PLA2G2A, CRYBG1, PILRB, EIF4G1, EDN3, FSD1,
STMN2, GRAMD2B, SLC26A2, SPTAN1, KDELR1, FZD6, ACSF2, FKBP5, LOX, HSD11B2, KLK8, FABP5, FHOD3, SLC1A3, MAN2B1, CALR, ZKSCAN1, IL17RA, GLUL, ABCF2, ASNS, ASRGL1, RNASE3, AKR1B10, PRKCSH,
ACTA2, CD1B, LASP1, KIF1B, EPAS1, MCL1, PKM, ARSD, SLC17A5, NRXN2, C3, DCTN4, ELAVL1, SCD, SCARB2, AP2B1, PCYOX1, OAZ1, S100A7, BCAT1, SLC5A6, GATC, GOLGA2, SLC7A11, UBR5,
GFAP, COL11A1, RCAN1, GRB7, RPS6KA3, PLXNB1, MAB21L2, S100A2, SCGB2A2, RSL1D1, CYB5B, RUNX1, AZIN1, CLNS1A, KRT14, THRAP3, P2RY2, FCER1A, TRAM1, CALM3, UBA6, SLC2A5, PRPF31, KRT5, KRT81,
HACD3, TAGLN2, GAB2, RAB5C, PRIM2, WDR48, PRTN3, ABCC3, HOOK2, EPPK1, NDFIP1, PUM2, SCYL2, PTN, DNAJC6, OXA1L, MAP3K2, CAPRIN1, NPIPB3, KHDRBS3, PCSK1N, ACLY

Gene list: ITSA-1
